# Apln KO mouse GSE7781 sample 628

Organism: Mus musculus
Source: Enrichr library Gene Perturbations from GEO
Set type: genes differentially expressed after knockdown, knockout, mutation or overexpression of the named gene
Resource: http://www.ncbi.nlm.nih.gov/geo/

Up-regulated or higher (382):
Uqcrfs1, G0s2, Psmb5, Sar1b, Ier3, Clic4, Cic, Tsc22d1, Ppp1r14c, Rhobtb1, Hrc, Dbp, Rbm20, Stard10, Lrtm1, Bod1, Tspan4, Mrpl18, Rnf34, Ak1, Sem1, Ndufv1, Ndufa8, Hsp90ab1, Mylk4,
Sdha, Mmadhc, Suclg1, Gm8225, Prkaca, Atp5f1c, Mrpl28, Morf4l1-ps1, Fdx1, Osbpl2, Rbm38, Jph2, Osbp, Pbxip1, Rplp1, Eef1a2, Oaz1, Ccnd2, Cisd1, Rpsa, Mpnd, Polr2l, Dgat2, Hspb7, Sgca,
Dbi, Mov10l1, Apobec2, Nebl, Rpl3l, Grb14, Chchd2, Tuba1b, Aldoa, Mrps23, Atp6v1d, Tcp1, Pfkm, Bud31, Pgam2, Cox6a1, Arl3, Eci1, Psmc5, Ndufa12, Sdhc, Ank, Aifm1, Pfkl, Nfe2l1,
Bsg, Kdelr1, Gmpr, Isca1, Pdhb, Prdx2, Casq2, Mrpl16, 3000002C10Rik, Rap1gap2, Uqcr11, Doc2g, Sod2, Prdx3, Mpc1, Iscu, Tmem182, Atp5if1, Kpna2, Hspb6, Pttg1, Nkx2-5, Hacd1, Vegfb, Abcc9,
Lmo2, Fndc5, Ehd4, Park7, Fgf13, Pcbp2, Myl7, Dmpk, LOC100505088, Phb1, Ndufc2, Slc25a39, Raph1, Fblim1, Rpl7a, C1qbp, Tma7, Acad11, Serf2, Apoo, Tmem50a, Limch1, Fnta, Nudt4, Dynll2,
Ndufa11, Chchd10, Art3, Cox8a, Ldha, Efhd2, Scn5a, Pgk1, Tmem38a, Antxr2, Tesc, Tmem126a, GM19558, Ccdc142, Amd1, Ccdc90b, Acsl1, Dhrs11, Lamp1, Ogdh, Ctsb, Rsph3b, Lamtor1, Cdc34, Fam174b,
Sdhd, Kcnh2, Pkig, Dbt, Adcy6, Micos10, Hamp, Lsm3, Phlda1, Fez2, Ssr3, Mrps17, Rnaset2b, Acot13, Ndufv2, Ptp4a2, Asb11, Acta1, Prdx5, Atp5mj, Rpl14, Trabd2b, Srl, Tmem65, Bdh1,
Rsrp1, Mknk2, Tm9sf2, Tcap, Tef, Plin3, Eef2, Rpl23a, Acadm, Map1lc3a, Fhl2, Alas2, Slc2a4, Etfb, Snx17, Rab5if, Vcp, Myzap, Nsfl1c, Mrps16, Smpx, Mybpc3, Prune2, Mlf1, Mrpl4,
Cish, Slc25a13, Epn1, Scarb2, Timm17a, Epas1, Tspan3, Cox7a2l, Mtfp1, Efnb3, Fsd2, 2310061I04Rik, Rps13, Smdt1, Bri3, Etfdh, Psme1, Synpo2l, Aqp1, Hadh, Zfp106, Maob, Yipf7, Rps2, Tuba4a,
Uqcrh, Pxmp2, Psma4, Trip10, Gpx3, Cox6a2, Rtl8a, Ccng1, Tpi1, Calm2, Sln, Itgb1bp2, Phb2, Dazap2, Cdh2, Ciart, Gm10221, Pygb, Ttn, Tomm5, Ndufb8, Pmpcb, Gcsh, Lmod2, Glrx5,
P4hb, Rabac1, Cryab, Dnpep, Timp3, Dkk3, Rbpms2, Micall1, Popdc2, Hcfc1r1, Art1, Csrp3, Fitm1, Hibadh, Slc25a11, Sgta, Etfa, Rps23, Ndufa6, Alpk3, Cst3, Atp5f1d, Actb, Tns1, Alas1,
Rplp0, Pam, Gm12481, Herpud1, Ndufa1, Uqcrc2, Psme4, Rpl9, Idh1, Eno3, Coq10b, Gm13430, Nedd8, Nudt8, Hk2, Ppif, Obscn, Phyh, Acadvl, Sdhb, Vdac3, Emc2, Ndufs2, Eif4a2, Actn2,
Ldb3, Ndufb4c, Aco2, Bag3, LOC100504898, Ndufa10, Slc25a5, Vdac2, Tcp11l2, Ndufb7, Timm23, Pdhx, Nrtn, Gpsm1, Cmya5, Myl4, Per1, Pyurf, Capns1, Sdhaf4, Atp1a1, Tmem87a, 3930401B19Rik, Syde2, Nr1d2,
Wnk1, Tfb2m, Nop10, Ndufs3, Bhlhe40, Fh1, Ppp2r1a, Gsto1, Sucla2, Timm44, Prkag1, Macrod1, Tecr, Slc16a1, Mrpl32, LOC100048552, Nppa, Coxfa4, Rplp2, Hopx, Vdac1, Pkm, Ndufc1, Gsn, Ndufa9,
Rpl27a, Usp2, Cluh, Myom1, Eef1a1, Mfn1, Asb2, Ryr2, Mid1ip1, Atp1b1, Isca2, Nedd4, Sord, Sbk1, Gpi1, Arpc3, 1200015M12Rik, Rcan2, BC094435, Lclat1, Inppl1, Sh3bgr, Ca14, Stard7, Msrb1,
Wfs1, Prdx6, Tmem14c, Ndufs7, Tecrl, Mybphl, Higd2a

Down-regulated or lower (218):
1200016E24RIK, Ackr3, Actc1, Actg1, Adam19, Adgrl4, Adprhl1, Aldh6a1, Amacr, Amotl2, Ankrd1, Ankrd23, Apln, Aplnr, Apold1, Atp11a, Atp1a2, Atp2a2, Atp5f1a, Atp5f1b, Atp5mc3, Atp5me, Atp5mk, Atp5pd, Atp5pf,
Atp5po, B2m, Bcam, Btg2, C3, Calr, Cat, Cavin4, Ccn1, Ccn2, Cd59a, Cd74, Cd93, Ces1d, Cfh, Ckmt2, Cldn5, Clu, Cnksr3, Col3a1, Col4a1, Col6a1, Col6a2, Corin, Cox6c,
Cox7a1, Cox8b, Crip1, Cyb5a, Cyp4b1, Dcn, Dctn6, Dpt, Drc8, Dusp1, Dynlt1a, Ech1, Egr1, Ehbp1, Ero1a, Errfi1, Fabp4, Fkbp3, Fos, Fth1, Fundc2, Gfpt2, Ghitm, Glul, Gm10268,
Gm10269, Gm10335, Gm12191, Gm13363, Gm16374, Gm3150, GM3601, Gm4076, Gm6402, Gng11, Gstm2, Gstp1, H1f0, H2-L, H3f3b, Hadhb, Hba-a2, Hbb-b1, Hmgn2-ps1, Hsp90aa1, Hsp90b1, Hspa5, Hspa8, Hspb1, Ier2,
Ifi205, Il15, Ivd, Ivns1abp, Jun, Junb, Klf2, Klf4, Lgals4, LHFP, Lmcd1, LOC100503721, Lonp1, Lpl, Lrpprc, Lrrc2, Manf, Mb, Mfn2, Mgll, Mgp, Mrfap1, Mrps18a, Psap, Myh6,
Myh7, Myl1, Myl12a, Myl2, Myl3, Myoz2, Ndrg4, Ndufa13, Ndufs1, Ndufs6, Neat1, Nme2, Nnt, Nppb, Nr4a1, Oip5os1, Pacsin2, Palmd, Pcp4l1, Pdcd5, Pdk4, Pecam1, Perp, Pkia, Plin5,
Pln, Pnp, Rbp7, Polr2k, Pkd2, Psme2, Ptgds, Retreg1, Rgs5, Rhob, Rnf123, Zfp36, Romo1, Rpl10, Rpl13a, Rpl14-ps1, Rpl17-ps10, Rpl18a, Rpl22l1, Rpl28, Rpl31-ps12, Rpl35, Rpl37rt, Rpl39-ps1, Rpl6,
Rpl7, Rps10, Rps12, Rps20, Rps27rt, Rps28, Rps29, Rps5, Rps8, Rrad, S100a11, S1pr1, Saraf, Cd36, Selenop, Selenow, Serpinb6b, Serping1, Sgk1, Slc25a3, Slc25a4, Slc41a3, Sparc, Sparcl1, Tacc2,
Tnni3, Tnnt2, Tpm1, Tpm4, Tpt1, Trap1, Trp53i11, Tuba1a, Txlnb, Txnip, Ubc, Uba52, Ucp3, Uqcrb, Vim, Vldlr, Zfp36l1, Zfp691

Study: GSE7781
